BC-02-SI44_10uM
Homo sapiens, Harmonizome dataset NIBR DRUG-seq U2OS MoA Box Gene Expression Profiles

Dose=10uM, Importazole, Importin beta inhibitor targeting KPNB1 (Novartis, 2949965)

Link: https://pubchem.ncbi.nlm.nih.gov/compound/2949965
Set type: drug perturbation
Association: gene-drug perturbation associations by differential expression of gene following drug perturbation
Measurement: gene expression by RNA-seq

Increased expression (94):
SH3D19 ITM2C SERF2 RPLP1 FDFT1 FTL SQSTM1 DHCR7 MRPL13 RNASEK RPS16 MVD GPX4 EIF4EBP1 TIMP1 MT1E SMIM29 RPS19 RPL18 RPL13A PYCR1 RPL18A GABARAP RPS5 EGFL7
QPRT RPS2 LY6E ATF4 FASN FDPS AP1M2 RPS14 HDAC5 ATP6V0B MZT2B RPS28 COX6B1 TIMM17B RPL15 GDF15 RPS18 CLTA TMSB10 DDIT4 YIF1A ZNF114 RPL29 SLC3A2 ITGB5
TRIB3 RPL28 MSMO1 NPC2 GUK1 LAMTOR4 MT2A NOP53 FADS2 TSPO TSTD1 ZNHIT1 NSDHL RPL8 MZT2A ERG28 DDIT3 SLC1A5 LAMTOR1 BLVRB PIP4P1 HMOX1 BEX2 NUPR1 TNNI3
SLC25A39 ALKBH7 VEGFB S100A6 PRDX5 SCD SOAT2 TNFRSF12A RPS27 PRDM16 RPL35A RPS11 DNAJB2 RPLP2 DHCR24 METRN FTH1 TRIP6 PCK2

Decreased expression (30):
- HNRNPA2B1 (heterogeneous nuclear ribonucleoprotein A2/B1)
- RRM2 (ribonucleotide reductase regulatory subunit M2)
- ZNF740 (zinc finger protein 740)
- SLC25A21 (solute carrier family 25 member 21)
- PHLDA1 (pleckstrin homology like domain family A member 1)
- COTL1 (coactosin like F-actin binding protein 1)
- TPM1 (tropomyosin 1)
- MYL6 (myosin light chain 6)
- KRT75 (keratin 75)
- YBX1 (Y-box binding protein 1)
- COL8A1 (collagen type VIII alpha 1 chain)
- RAN (RAN, member RAS oncogene family)
- RNPS1 (RNA binding protein with serine rich domain 1)
- HNRNPD (heterogeneous nuclear ribonucleoprotein D)
- RBM3 (RNA binding motif protein 3)
- TUBB (tubulin beta class I)
- JPT1 (Jupiter microtubule associated homolog 1)
- HNRNPAB (heterogeneous nuclear ribonucleoprotein A/B)
- MAGED1 (MAGE family member D1)
- PCLAF (PCNA clamp associated factor)
- PRDX3 (peroxiredoxin 3)
- MAGEA4 (MAGE family member A4)
- GLS2 (glutaminase 2)
- SPC25 (SPC25 component of NDC80 kinetochore complex)
- PTMA (prothymosin alpha)
- HSP90AB1 (heat shock protein 90 alpha family class B member 1)
- RRAS2 (RAS related 2)
- CPA4 (carboxypeptidase A4)
- ANP32B (acidic nuclear phosphoprotein 32 family member B)
- PPM1G (protein phosphatase, Mg2+/Mn2+ dependent 1G)
